# CRCGN016_MCF10A.WT.HP_24H:M16

Organism: Homo sapiens
Source: Harmonizome dataset Carcinogenome Chemical Perturbation Carcinogenicity Signatures
Set type: small molecule perturbation
Association: gene-small molecule perturbation associations by differential expression of gene following small molecule perturbation
Measurement: gene expression by L1000 assay

chlorphenamine 99.8 um perturbation at 24 h in MCF10A.WT.HP (Carcinogenome)

Increased expression (22):
ZMIZ1 ACAA1 WASF3 MNAT1 CHEK1 INPP4B DHRS2 KIF5C GRB10 HMOX1 ZFP36 OLFML2B PBX3 DENND2D EIF4EBP1 PDIA5 CDK7 TBC1D16 NOSIP RNMT NCAPD3 COMP

Decreased expression (47):
DNAJA3, PCCB, KRT14, CCNB1, ETFB, PSMB8, UFM1, S100A8, NRIP1, CIAPIN1, ANKRA2, REEP5, PSMB9, GPR18, SGK1, CORO1A, MUL1, CATSPERZ, VPS52, HMOX2, TOX3, TULP1, REXO2, HTR2A, CLPX,
FIS1, ABCA12, AKAP6, PRCP, ODF1, CDC20, PIK3C2B, CTNNA3, IRGC, FAM110A, COQ7, CDC37, LMTK2, PRMT8, E4F1, AGPAT3, DNAJA4, ZNF764, NAIP, ATPAF2, ACR, RPGRIP1
